Set: Trifluridine_Hs 766T
Species: Homo sapiens
Database: Harmonizome dataset Tahoe Therapeutics Tahoe 100M Perturbation Atlas
Description: Trifluridine perturbation in Hs 766T cell line (Tahoe Therapeutics)
Set type: drug perturbation
Association: gene-drug perturbation associations by differential expression of gene following drug perturbation
Measurement: gene expression by RNA-seq

Increased expression (100):
HSP90AA1, FTH1, RPS12, B2M, RPS3, MT2A, HSP90AB1, MBNL1, TPT1, ASPH, LDHA, RPS8, PDE4D, FTL, IFI6, MKI67, TXNRD1, ANXA1, IFITM1, HLA-E, CALM1, EFNA5, IFI27, TOP2A, PTPN1,
HMGA2, BNIP3L, ATP1B1, ENO1, SIK3, TPM3, APLP2, SEPTIN7, FOXP1, SYNE2, RACK1, SAMD9, TUBB4B, ITGA2, SULF2, EIF2S2, TOP1, HNRNPU, STAT1, KCNK1, NFAT5, MT1E, SRRM2, RPS2, HSPH1,
ABL2, RPL37A, SRSF11, CAMK1D, ALCAM, EIF2AK2, KLF5, RPS17, PHF14, RPL17-C18orf32, SMC4, RPL31, ZSWIM6, CLU, SLC12A2, ST3GAL1, TNRC6B, RPS25, ZBTB20, SERBP1, INPP4B, DNAJA1, RPL9, CSNK1A1, GBE1,
ANP32B, CENPF, ATP1B3, JAG1, CLSPN, E2F7, RPLP2, EIF3A, EIF5B, RPL21, CTNNB1, TPR, RPL37, HNRNPH1, IGF2BP3, IFITM3, TXNIP, SKP1, ATRX, ERBIN, CSNK1G3, SOX5, RPS7, SPIDR, PMP22

Decreased expression (100):
- FLNB (filamin B)
- GAPDH (glyceraldehyde-3-phosphate dehydrogenase)
- CD55 (CD55 molecule (Cromer blood group))
- IL1RAPL1 (interleukin 1 receptor accessory protein like 1)
- AHNAK (AHNAK nucleoprotein)
- SULF1 (sulfatase 1)
- PHLDB2 (pleckstrin homology like domain family B member 2)
- TRIO (trio Rho guanine nucleotide exchange factor)
- NDRG1 (N-myc downstream regulated 1)
- S100A10 (S100 calcium binding protein A10)
- PALLD (palladin, cytoskeletal associated protein)
- RBM39 (RNA binding motif protein 39)
- EMP1 (epithelial membrane protein 1)
- HSPA5 (heat shock protein family A (Hsp70) member 5)
- ADAMTS16 (ADAM metallopeptidase with thrombospondin type 1 motif 16)
- TMSB4X (thymosin beta 4 X-linked)
- H1-0 (H1.0 linker histone)
- PDLIM5 (PDZ and LIM domain 5)
- POTEF (POTE ankyrin domain family member F)
- EFHD2 (EF-hand domain family member D2)
- IFIT2 (interferon induced protein with tetratricopeptide repeats 2)
- PLS3 (plastin 3)
- TIMP3 (TIMP metallopeptidase inhibitor 3)
- HSPG2 (heparan sulfate proteoglycan 2)
- RPS21 (ribosomal protein S21)
- KRT17 (keratin 17)
- RICTOR (RPTOR independent companion of MTOR complex 2)
- HSP90B1 (heat shock protein 90 beta family member 1)
- VCL (vinculin)
- LOC112694756 (uncharaterized LOC112694756)
- FOXO1 (forkhead box O1)
- GRB10 (growth factor receptor bound protein 10)
- RPL34 (ribosomal protein L34)
- GOLGA4 (golgin A4)
- NEK7 (NIMA related kinase 7)
- NCOA3 (nuclear receptor coactivator 3)
- ANKRD33B (ankyrin repeat domain 33B)
- ACTN4 (actinin alpha 4)
- WASF2 (WASP family member 2)
- CANX (calnexin)
- HM13 (histocompatibility minor 13)
- CUL4B (cullin 4B)
- PPDPF (pancreatic progenitor cell differentiation and proliferation factor)
- MARCKS (myristoylated alanine rich protein kinase C substrate)
- SEC31A (SEC31 homolog A, COPII component)
- MINDY2 (MINDY lysine 48 deubiquitinase 2)
- ZC3HAV1 (zinc finger CCCH-type containing, antiviral 1)
- DDX60L (DExD/H-box 60 like)
- SERTAD2 (SERTA domain containing 2)
- PLEC (plectin)
- UBC (ubiquitin C)
- GLG1 (golgi glycoprotein 1)
- OSMR (oncostatin M receptor)
- RPL35A (ribosomal protein L35a)
- BMAL2 (basic helix-loop-helix ARNT like 2)
- ITSN1 (intersectin 1)
- NRIP1 (nuclear receptor interacting protein 1)
- ACTG1 (actin gamma 1)
- PGK1 (phosphoglycerate kinase 1)
- SLC6A6 (solute carrier family 6 member 6)
- BLCAP (BLCAP apoptosis inducing factor)
- SLC38A2 (solute carrier family 38 member 2)
- HERC4 (HECT and RLD domain containing E3 ubiquitin protein ligase 4)
- SBF2 (SET binding factor 2)
- EPB41L1 (erythrocyte membrane protein band 4.1 like 1)
- RPL8 (ribosomal protein L8)
- MDK (midkine)
- KIAA1217 (KIAA1217)
- RPS6 (ribosomal protein S6)
- DSG2 (desmoglein 2)
- ERC2 (ELKS/RAB6-interacting/CAST family member 2)
- ARHGEF10 (Rho guanine nucleotide exchange factor 10)
- SLC45A4 (solute carrier family 45 member 4)
- RASAL2 (RAS protein activator like 2)
- ITCH (itchy E3 ubiquitin protein ligase)
- CD99 (CD99 molecule (Xg blood group))
- NRG1 (neuregulin 1)
- TMSB10 (thymosin beta 10)
- RPS11 (ribosomal protein S11)
- ARPC5 (actin related protein 2/3 complex subunit 5)
- GPRC5A (G protein-coupled receptor class C group 5 member A)
- LDLR (low density lipoprotein receptor)
- PTPN14 (protein tyrosine phosphatase non-receptor type 14)
- ITGBL1 (integrin subunit beta like 1)
- SOX13 (SRY-box transcription factor 13)
- TM4SF1 (transmembrane 4 L six family member 1)
- F3 (coagulation factor III, tissue factor)
- ASH1L (ASH1 like histone lysine methyltransferase)
- OGA (O-GlcNAcase)
- TMEM263 (transmembrane protein 263)
- COL17A1 (collagen type XVII alpha 1 chain)
- LMAN1 (lectin, mannose binding 1)
- PIK3C2A (phosphatidylinositol-4-phosphate 3-kinase catalytic subunit type 2 alpha)
- TMEM123 (transmembrane protein 123)
- FRMD5 (FERM domain containing 5)
- ARHGEF7 (Rho guanine nucleotide exchange factor 7)
- ERO1A (endoplasmic reticulum oxidoreductase 1 alpha)
- ATF4 (activating transcription factor 4)
- KLF7 (KLF transcription factor 7)
- LMO7 (LIM domain 7)
